Gene list: CRCGN014_HEPG2_24H:H05
Species: Homo sapiens
Database: Harmonizome dataset Carcinogenome Chemical Perturbation Carcinogenicity Signatures
Description: 2-[(1,1,2,2-tetrachloroethyl)sulfanyl]-3a,4,7,7a-tetrahydro-1h-isoindole-1,3(2h)-dione 40.2 um perturbation at 24 h in HEPG2 (Carcinogenome)
Set type: small molecule perturbation
Association: gene-small molecule perturbation associations by differential expression of gene following small molecule perturbation
Measurement: gene expression by L1000 assay

Increased expression (1000):
TENT4A GHR CPSF4 SHB PTGS2 CIAO3 DFFA FUT1 MMP2 TERT BPHL PLP2 TRIM13 IL1B FAIM BUB1B SLC27A3 PEX11A PIK3CA IFNAR1 PRKCQ LOXL1 BACE2 H2BC21 CAPN1
RAB21 TRAPPC6A PRKX RRS1 RPL39L P4HTM GFOD1 DNMT3A SH3BP5 UBE2L6 BTK ST3GAL5 PTPRK PLA2G4A DYRK3 PPP1R13B SOX2 TCEA2 BZW2 SOCS2 RTL8A IGFBP3 NOTCH1 TIMP2 KIFBP
FZD1 MSRA FCHO1 ARL4C CAB39L C2CD2 RAC2 CCL2 STX4 MAMLD1 TSC22D3 CDPF1 UBQLN2 CHAC1 TESK1 DNM1 PPP2R5E PTK2B NPDC1 MLLT11 SNX7 TGFB3 CYB561 TFAP2A H2BC12
CEBPD HTRA1 PRR15L CXCR4 CD9 PTMS RFNG SMIM40 LPAR2 MTFR1 HEBP1 APOBR MOB3B ARHGEF9 MYBL1 CPLX3 TNFAIP8L2-SCNM1 STK10 HAT1 WASHC5 ARMCX4 NGRN ALAS1 MOK HSPA1A
JCAD FOS SQOR STIMATE IPO13 FGFR2 PTPN1 PARP6 SRI EPN2 PRKAG2 INPP4B FGF18 MAPKAPK5 SUPV3L1 GRB7 THSD4 NVL ARHGAP8 TLN1 AP3B2 CTSD NIT1 CBR1 NNAT
AGL GPC1 ZNF362 SORBS3 CTNND1 EML3 SYP ZNF589 PPM1E CAMSAP2 BAMBI AMELY HSF1 DUSP11 CDC45 CALM3 CAMK1D KCNIP2 C5AR2 TMEM158 ATP11B KIF26B RGCC ZNF500 BARX1
ZG16 PRAMEF10 AIPL1 TBXA2R CCNA1 NFKBIE SLC9A2 COL8A2 ZNF250 ITFG1 INA CDH22 PGM5 PSME3IP1 PDE9A MSI1 TACR2 RIPK4 STAU2 ANO2 FBXL12 MED9 LTB RFTN1 CDKL3
MAP7 ATP6V1B1 GJB5 CHST4 IMPG2 KLHL1 KIAA1614 DUSP4 CA7 ZKSCAN3 BEST2 DNAJA3 SYNDIG1 POLM CSNK1E EPN3 RAI14 RALA CAMKV PTPRC NR5A1 NT5E ARID5B MOCS1 ACVRL1
UNC13A EXO5 ARMCX5-GPRASP2 ELMO3 SPTBN2 SPON1 MYBPH TRHR AIFM2 FAABTP LPAR3 TIMM22 GABRA4 SPINT1 DEFA5 RAB11FIP2 NTNG2 KRT32 COLEC10 ACTL6B RTN2 OXCT1 KIAA0408 TES CTBP2
ADRA2B GRIN2A GHRH ZBTB3 CCNK SBDS LCN2 RASAL1 KCNB1 SLC16A2 PLA2G2F KLK15 ST8SIA3 CLEC5A ZSCAN9 ZNF74 TRIM46 BAD SSTR2 GADD45A WRNIP1 SIGLEC6 GNAT1 PFKFB3 RGS19
EHD2 FAM246A CDHR1 CDC42EP3 RUSC2 NKAIN1 INSRR CDK3 NXPH3 RBPJL NACAD HSPA1B COL4A1 NEUROD1 ST18 FEZF2 RPS6KA6 DNAJC17 DPYSL3 SNAI1 LOC100652777 NR1H2 EPS8L1 CEP70 HSD17B6
IFT22 HPCA CA4 LMAN1L ARHGAP22 RAB43 TACR3 CLDN7 IQGAP1 ACKR3 LIMD2 HUNK DCX MMP24 N4BP3 OPRK1 SLC19A3 KCNA1 MEF2C NEUROG1 CRX CRIP2 MAPK7 POU6F2 KIR3DL1
ENTREP2 FGD1 HPGDS PTK2 CHRM2 IKBKB DGKA NHLH2 CACNG3 NOPCHAP1 CCRL2 TASL FGF23 SHISAL1 MILR1 SNX13 CACNA1C TREM2 ARNT2 PCDHA2 PRSS16 TBX5 HOXB1 G6PC2 ZIC3
INSM1 PMAIP1 GNAT2 H1-5 MKRN3 GPR50 ECM1 NEUROG3 CAV1 HERC6 COPZ2 CDCP1 BDKRB1 RHEX CABP2 PPARD EDN1 NHLH1 ZNF257 PRDM14 CACNA1F S100A4 ADIRF HEMK2 KCNJ5
HOXC4 PDE6H CALB2 PTPN7 PDE5A CRMP1 HPSE DNAJB5 FCN2 RPGRIP1 TAS2R4 GNA15 PACC1 PXDN DHRS9 EFCAB14 VSX1 CERT1 TBX1 DENND1B RAI2 EYA3 TYW2 KCNB2 ZNF235
MINDY1 KCNAB3 RBM8A PTPRF SCN8A HYI IL36R PTCD2 SCN3A EXD3 PCDHA9 MUC1 DBF4B KCNC4 KCND1 LPXN HTATSF1 PMCH NPR1 MC3R SLC8A2 TMEM259 ICAM5 SPATA7 GNB3
AJAP1 TBC1D30 TMEM35A SCRN3 ADRA1A GJB4 GPR68 LGALS9C PLCB3 FLT4 TRHDE SARM1 SLC1A7 CADM3 ZFR2 IVNS1ABP MN1 CD200R1 MS4A12 ZFPM2 ZNF33B DOC2A ZNF248 NTF3 PTPRU
NMU HTR3B AVPR2 IL25 CDC50B HOXA2 ADGRG1 RNF125 CRYGA LDOC1 LEFTY1 KHDRBS2 CNOT3 MMP24OS TULP3 MBTD1 TEF TSPAN12 STARD5 DNAH2 JRK PLEKHG6 ARMCX1 OTOR CRB1
ATXN10 CBR3 NEUROG2 DGKB PAFAH2 PRKG1 WNT7A PRMT8 FOXD1 H1-2 INSL5 ARHGAP28 ERVMER34-1 UNC5B MYCL CEMP1 NCS1 PPP1R14D KHDC1L ARHGEF4 TCIRG1 FRMPD4 GPR21 ZNF141 GALNT8
HSFX2 CALHM2 SCRN1 PTPN14 DRD1 FMNL3 TAS2R3 ROGDI TEX13A SCN4A NXPH4 ASPHD1 CACNA1E CACNB3 TNFSF18 SPSB1 SPIN2A PHAF1 PRDM12 PTPN4 CSF1 DCAF13 GPR87 MSR1 GBX2
NALF1 PID1 P2RY4 TAF1C BRME1 ELAC1 DCC IL10RB GADD45B ANGPTL2 TBX6 DKK3 ACTL8 HSPB3 CAPN9 PGBD5 VAV3 GJD3 OPRD1 MSLN GJA5 TRIM39-RPP21 MEAK7 MC5R ITGA8
FRMPD1 SH3GL3 MOGAT3 OR10H3 TMEM143 LOC122526780 PYY GRIN2B ALX3 PTGER2 BRSK2 ARMC7 TAB1 PRDM9 XRCC2 EFNB3 ADAMTS12 TULP1 HTR1E TNFRSF6B ARHGAP25 SLC4A3 MAPK11 ZNF154 MAPK12
KIR2DS2 KIAA0319 VAMP1 NTRK1 MUS81 IFT140 HILPDA KMT2D DMTF1 HSPB6 RTL10 ADAMTSL2 YPEL5 B3GALT1 B3GALT4 GPR132 IFT27 PCK1 TRPM2 RNF44 RNF115 SYNPO2 PODNL1 ATG10 ROBO3
P2RX6 HSF2BP NIPSNAP3B RGS16 SLC9A3 RALYL CDKL1 SORCS3 RHBDF1 IER5 REL IFT38 KIRREL1 SLC6A9 GRM6 ATOH1 KCNK5 PCDHGC3 GDAP2 BAIAP2 PTGIR PPIL6 PACS1 LYN RDH16
TNF ISYNA1 GNL1 ZNF395 SAMD4B FOXE3 IGFBP5 GDI1 RBM41 PTPRN EMX1 ZBP1 ANO1 CHRNG LOC124900193 CASS4 KCNK12 PPP2R3A H2BC17 PLEKHG5 LHX3 TAGLN3 H2BC14 GPR85 SLC30A4
OR7C1 USP27X CDHR5 PROP1 VAV1 LINC02854 FABP3 EPHA7 CBFA2T3 RIPK1 KLRB1 C3AR1 PCDHGA11 ABCC5 AICDA NMBR HSD11B2 GPR176 GRIK4 PDE11A FGF5 ZNF623 EFNB1 POM121L2 AOC1
NECAB2 OR2B6 SLC24A4 HRK ADAP2 SPEG E4F1 NRXN3 PYDC1 DRP2 CREB3L1 BNC1 HROB RAG1 TNNT1 GPLD1 EXPH5 ARHGEF7 REC8 STUM TNFRSF11A PLEKHG3 RNF17 AP3M2 LRRK1
HCRTR1 LRIT1 CRYBA2 EVI2A CKMT1A ARC SPI1 FABP6 NDST3 PRKCI FAM234B TULP2 PBLD GCNT4 ARR3 PIK3IP1 SLC27A6 ANXA1 CASP10 CIDEA ZIC4 ADGRE5 ESRP1 DENND2D GFI1B
KIT ADCYAP1 KCNK3 ADCYAP1R1 KCNS3 GUCY2F CWH43 BMP10 COG2 INPP5B AQP7 DOT1L APOL5 FANCE AVEN DHDDS PPP1R16B RFPL3 WNT7B PCDHB1 OMD OR2C1 BLNK PDE1B INHBC
DYNC2I1 FOXH1 REM1 FBXW10B SLC7A10 CAMTA2 BTBD7 CRYZL1 THRB ZBTB48 H2BC15 PIK3R5 ARHGDIA MEST ZNF440 LIN37 NCAPD2 GPATCH2L ZFP36 KCNH6 MPP3 SWAP70 RASL11B PSG11 EPAS1
GPR75 CYSLTR1 SLC28A1 CLDN17 TGFB1 CHRM5 PWP2 ZFYVE9 NRDE2 E2F2 DCAF4 COL4A6 DIPK2B CYP39A1 LOC102725023 CNTN2 GREM1 OR12D3 VRTN PTPN18 MASP1 HOXB2 GABRG3 LRRN2 FSCN2
DSE NEUROD4 ATN1 DOK7 VENTX NGFR ZNF549 OR2H2 DLX4 GHSR DPH2 FAM90A1 ADAM11 CRELD2 SLC43A3 MUC2 ADAMTS20 U2AF2 HMGA1 CCND3 HCFC1R1 ZKSCAN4 MMP1 TSPAN15 EXT1
MMP13 SGF29 HS6ST1 ZNG1A SH2D3A AMOTL2 XDH TMEM120B PRKCE ZBTB7C SMAGP DSCC1 RIMBP2 NFIX FKBPL FN3K KCNH2 ETV3 PDE6A IL37 PMM2 TREM1 HES2 PRELP SOX14
TRAPPC14 MS4A2 MBD5 RPS6KA2 RIC3 FBXL18 CAVIN1 ADORA3 MYO15A VAX2 SLITRK2 PCLO WNT6 ZNF467 EFR3B BCO1 ZNF34 ANGPTL3 GPR15 OPN1MW3 OR3A3 NOVA2 SMPDL3B SCHIP1 RFX1
RAB33A GPR27 ITSN1 NMUR1 L2HGDH PLAU EMC10 ZNF331 CNOT4 ZNF345 SLC17A4 RGS17 STYK1 GSDMB SLCO3A1 OR2H1 ABCC9 DRC11 SLC15A3 GUCA2A SCIN CREB3L4 POU4F3 CRYBA4 RMDN3
SCG5 ZFP2 MUC16 EDN2 SSTR4 FSHB OR10J1 BCL11A TLR3 TCF7L1 DOC2B NFATC4 RBFOX2 GJA9 CLIP3 GNG11 UCP1 CAV2 TDRD12 APBA2 USP3 FGF12 ELF4 FGF16 CELSR1
TNFRSF25 RCBTB2 KRT3 AVPR1A GPR162 TBC1D15 CALCR FRMD4B KCNJ14 ZNF778 ERI3 SIX6 CEP41 SCRT1 ACE CLCA4 ARRB2 PPDPF GUCA2B CREB1 STON1 ITFG2 KIF24 ATP2A3 LUZP4
HSPG2 KRTAP2-3 SLC52A1 MYO16 MPC2 TREH AP3S2 CSRNP2 GRIK1 ARPIN-AP3S2 TEX14 OCM2 MMACHC ERC2 MCOLN1 PPP1R1A EPX SH2D3C GABRR1 GRHL2 UST ACOT11 GLT8D2 GUCY2D DNAJC28
NAB2 NOL3 H2BC3 RGL4 EMX2 POLL SDK2 PRAMEF12 ERN1 EFNA5 CHODL MCHR1 RCVRN NIPAL3 S100G LY6H CNGA1 GJA8 MEP1B SIX3 CD83 SLC25A28 H4C7 HOXA3 DUSP21
IL1RAPL2 RRH ADH1A ATOSB KCNJ1 GALP GBA3 H3C7 RPUSD2 ECHDC3 OR3A1 HOXA1 LGALS12 GYPC LOXL2 AKAP5 LRTM1 H2AC6 AURKB SPIDR MYNN ARHGEF16 SUGCT OR5I1 DFFB

Decreased expression (940):
FASTKD5, B4GAT1, ETFB, NNT, CNDP2, ABL1, GALE, LBR, ARFIP2, HMGCS1, CDC25B, SKIC2, CRYZ, RPS4Y1, SNX6, ENOPH1, PLEKHJ1, IARS2, PPP2R3C, SPAG4, CARMIL1, PGM1, TM9SF2, CD320, MYC,
PLOD3, CCNA2, GDF15, TXLNA, ASCC3, AFG3L2, C2CD5, KDM3A, STK25, LRPAP1, HSD17B11, CASC3, RPIA, GAA, ACAA1, PROS1, NFKBIA, CDK4, EAPP, PCBD1, STAMBP, IDH1, TIMM9, AKR7A2, TCTN1,
MAP3K4, LOC124907782, DSG2, UBE3C, BCL7B, TWF2, MRPS16, HMGA2, ATP6V0B, BNIP3, USP6NL, MRPS2, SUV39H1, GLOD4, HYOU1, ANKRD10, CLTC, C5, RPP38, TCERG1, BLMH, COG4, ABCF3, ANXA7, CEBPA,
PRCP, HERPUD1, IQGAP2, MRPL12, CHPT1, PKIG, ENTPD6, INTS3, NPC1, PEBP1, VAT1, SEC61A1, PECR, ALDH1A1, AGMAT, MLEC, HDAC2, ABCB6, BUD23, PUF60, CST3, NIPSNAP1, IBTK, FBXO7, PSME1,
PLOD1, SLC35B1, RFC2, PIP4K2B, PCCB, P4HA2, RAB4A, DAG1, LRRC20, TSPAN4, SEC23A, SNX17, ANKRD17, BDH1, LAGE3, ADO, CAPN7, STUB1, POLR1A, APOE, TCFL5, MGST2, SLC5A6, YTHDF2, FIS1,
SCAND1, ENDOG, MBIP, ATP1A4, VAPA, ALDH18A1, MNAT1, TOP2A, ITGAE, MAGED1, CCT7, ETV4, KDELR2, GMDS, NUP93, BST2, ATMIN, APOH, NCK2, FPGS, CHERP, GNPDA1, PARP1, SACS, ANO10,
SDHB, ZBTB11, CHMP4B, PRPF39, AGA, TMEM267, ERBB2, RNASE7, PHGDH, SNAPC1, CHSY1, GOLPH3, MYDGF, RBM14-RBM4, SCARB1, UBP1, SEC16A, MRPL23, ZDHHC6, RRAGA, ICAM3, UGT2B28, G3BP1, ELAVL1, GMPPA,
DCTD, CSTF3, DKK1, SRP54, ST6GALNAC2, STMN1, TLR4, ATP1B1, SLC7A5, ZBTB35, EIF4EBP1, PSMD10, XPO1, SLC35F2, TMOD3, CDK1, HEATR3, CHMP6, PTPN12, OTUD3, TRIB3, IGF2R, MBNL3, TMEM147, TRPC4AP,
PEPD, NELFB, TMCO1, RPAP3, IDE, PRKCZ, COMMD3, GCFC2, DCPS, PRPS2, HDAC1, TMEM135, EML4, CDC20, HSD17B10, MAP3K1, FKBP3, DDB2, RPN1, RNMT, ODAM, MRPS7, COPB1, DHRS11, BLVRA,
QDPR, EPB41L2, TFB1M, JPT1, MAGEA1, HPD, OXSM, IGFBP1, SUB1, ABCE1, MEX3C, UAP1, MPZL1, GPATCH8, CTNNAL1, RETREG3, TRAPPC3, LASP1, PAIP1, SLC3A2, CCT3, ZNF593, POLA1, CHEK1, GTF2A2,
PRDX1, GTPBP8, RXYLT1, CMC2, SUZ12, TARBP1, ELF2, RPS27, MUL1, SOBP, ITIH2, TAGLN, EIF4H, GPC3, DDX3Y, APOA2, TIMM13, GUF1, ZNF518A, MAPK6, CCT4, AKAP8, TMEM50A, FBXL4, CHEK2,
AHSG, XPO6, TMX1, TBC1D3G, STT3A, TMEM38B, UGDH, RPS6, PMPCA, MRPL19, PPIC, PGAM4, MELK, MEMO1, SF3B5, PDIA5, SERPINC1, PUM2, ZNF443, SLC37A4, VDAC1, ZNF761, CDKN1B, PIH1D1, PSME2,
CD58, LSM4, SBNO1, GAMT, PPA2, POLE2, ANAPC1, ARGLU1, SLC25A13, RPS29, TBC1D4, SAA4, ATP5IF1, SSNA1, DDX5, PTER, APOA1, PAFAH1B3, SPTLC1, AMDHD2, SLC2A6, MKRN2, APPL1, HOMER1, TESC,
WDR1, RBBP4, KDM1A, HSF2, TRAPPC4, UBA6, CARS2, BPNT1, SYNGR2, EMID1, CAPNS1, DHRS2, ADAM10, EDF1, KIF2C, SSUH2, SRSF9, NCK1, NPLOC4, PRNP, DNM1L, HNRNPH2, SCCPDH, SOCS6, ACOT9,
RPL37, DAZAP1, GAS2, NPC2, SLC9D1, MTHFD2, C1S, ASPSCR1, AAR2, B3GAT3, EXOSC8, PIP5K1B, RELN, LPGAT1, ACSF2, PSMD8, MSMO1, SRPRB, EDC4, ATOX1, SHCBP1, GCH1, TSKU, FRG1, RPS26,
CYTH1, SELL, TBP, THAP11, PLIN3, GTF2E2, WDR43, RFX7, FAM216A, PYCR1, XPNPEP1, FTL, AKT1, IFRD2, KRT10, TASP1, AACS, SLIRP, CAB39, GLRX, CPVL, USP8, YTHDF3, PHF2, ECHS1,
TATDN2, PGC, SCML2, SKIC8, RPL11, ERH, EXOSC9, COMMD3-BMI1, RCC1L, MTG1, AMBP, COMMD1, AP1AR, UQCR10, EIF4E, RUVBL2, PSMB3, BCLAF1, TIPIN, NAE1, RPL39, TSPYL1, LOC128031832, ZNF556, RPS8,
RPL6, SMC5, UBE2D1, RBM15, ARHGAP19, PRMT3, MRPS30, SSR2, ZNHIT3, COQ2, COLGALT1, CCL18, TIMM23, C1GALT1, PCYT2, FUBP3, CHI3L2, BATF3, AGTPBP1, SLC39A6, RETSAT, ARCN1, PSMB1, TRIM28, RELB,
RPLP1, SLC30A9, NEK4, ARPP19, NEDD8, COX6B1, WAPL, SOAT1, LOC112694756, HNRNPM, FAM53C, SEC13, NCOA4, CTSH, SLF2, YRDC, HSDL2, DNAJC10, PTP4A2, ATP5MF, GRSF1, PIPOX, ETNK1, ZFR, UBB,
PTGES3, NIT2, LYRM1, ODF2, DCK, PCNA, HSPD1, TSPAN6, ASAP1, CENPN, DBR1, AUH, COL9A3, DHCR24, ABHD3, CDC6, KLC1, TLE1, ATP5MJ, SERPIND1, MUC7, TEX264, CASP3, POLR2G, MTTP,
SELENOF, DUSP9, RAB7A, RPL36AL, R3HDM2, IFT25, IPO5, SMCO4, ABCA5, RPS25, SLC25A10, BZW1, GFPT1, MRFAP1L1, RSAD1, CNIH1, DENND5A, DYNLL1, PCM1, U2SURP, COASY, RPS15A, OAZ1, FCER2, LYPLA1,
GALNT2, PMF1-BGLAP, GLT8D1, RPL36, AASDHPPT, RNF220, ATP13A2, TMED3, MCUR1, VWA8, TXNDC5, S100A9, NFIL3, TSPAN3, CPPED1, SHOC2, FBXO11, APOC3, UQCRQ, ITPA, FAM111A, SLC19A2, TIMM17B, SUPT16H, SRC,
SLC38A6, PPFIBP2, ADI1, POLR2I, SLC35D2, UBE2C, YIF1A, TM9SF3, MAPK1IP1L, DBF4, MARCHF7, MARCKSL1, TM4SF5, RPL23A, HSPA5, ROPN1B, NAP1L4, ANXA5, PLA1A, OLA1, TSEN2, TRIOBP, IST1, GGNBP2, RPS3A,
NUP43, TOM1, CXCL8, TSPAN8, TERF2IP, MAD2L1, BTBD3, RPLP0, PPP1CA, TACC3, HNRNPR, PGRMC1, MTO1, SEC31A, TMED2, ZW10, HSPA4L, TMEM109, NUP210, ANAPC5, TBCB, GPX2, GCSH, CNOT9, USP22,
PPM1H, NUBPL, IDI1, PSMD3, ANG, SLC25A20, EED, TMEM33, SERPINA3, NDUFB1, SLC41A3, SNX5, URM1, SMG5, BNIP3L, CCP110, IMPA2, GCA, WDR82, DTYMK, SLC30A10, AP5S1, SLC2A8, HEXIM1, TMUB2,
TARS1, MAN1B1, ROBO1, LOC100533997, NUP98, RPL41, SMIM10L1, CDKN3, CDK6, MSL2, HNRNPA2B1, NDUFC1, BAG2, CDC123, CORO1C, RABAC1, WDR6, ZEB2, RPS23, SREK1, NRBF2, CHMP1A, SMCHD1, SH3D19, DOLK,
LARP4, POMGNT1, NSMF, THAP12, TOMM70, FDFT1, S100A3, RPS27A, SMN2, NLRP2B, NDUFA3, HLF, RNPS1, SEC23IP, SUCO, ITGB5, RPS18, ZNF106, G3BP2, PRMT1, TTK, PAXIP1, ATP5MC1, ECI2, GABPB1,
MORF4L2, NUDT19, LGALS7B, ZCCHC24, FGL1, MED28, UQCRC1, SRSF3, AZIN2, VKORC1, CUL4A, FABP5, KIN, CCL19, ABCC2, TMEM134, RPS27L, SLC67A1, MYBPC1, ZFYVE16, SEH1L, P4HB, GRAMD1B, NDUFA1, SEMA4D,
DHX29, PTS, DNAJB2, B2M, NXT2, POP5, LYZ, LAMP2, PRPSAP1, TLCD3A, CAPRIN2, OXSR1, UROS, DYNC1H1, MPPE1, LTF, DCXR, SLC39A4, S100PBP, IL32, MRPL44, ASXL1, PANK2, MCM9, GMFB,
SEC22B, LSM6, PHB1, CTNNB1, NANS, EIF4B, FHL2, ARMCX6, SNX4, EGLN2, RALY, GPX4, PARP2, RPL7, COMMD8, RPL35, RPL27, PAQR3, MEAF6, EIF3B, RALB, ATP7B, PSAT1, TRA2B, RPS15,
RPS7, RMDN1, RBM6, VDAC2, FER, TFDP1, PHYH, FBF1, MSANTD2, CTDSP1, CRYL1, ATP6V1G1, TYR, CH25H, GSTA4, EIF4G1, RPS2, GTPBP6, CSE1L, EIF4G3, RPS17, RPS13, MTX1, PPP1R8, EPRS1,
CFI, SYNGR3, CETN3, RPS12, AK4, PLK1, GSTM3, ERO1A, EEF1A1, SNRPF, SEC24C, DDB1, CRISPLD2, ASF1B, ARL6IP4, MICU2, COCH, NT5DC2, RNF114, MAGED4B, ZMYM2, CDKN2AIP, PEG3, PRDX4, NELFA,
ZFX, TRAPPC12, REV3L, PIGG, CEP76, ORM2, KANSL1, SLC35H1, SLC16A6, DHRS4, HSD17B12, ACYP1, HKDC1, ACTA2, GK, BMAL2, PPP4R1, ARF5, NAALADL1, PITRM1, ZSCAN5A, USP1, ANP32E, RPL32, MAGEA12,
SNRPB, CLUH, RUVBL1, PTGDS, TMED1, SPATA6, SFPQ, HNRNPK, BECN1, CHUK, RPL13A, HACD3, IARS1, TUBGCP3, PIEZO2, RNF4, APOM, TRIP12, RPS6KC1, HYAL2, GLB1L2, ASB9, UTP20, POLR2F, MLANA,
ELOVL2, ATP5F1A, TOR1AIP2, CENPA, NACC2, POLR3D, SLC1A4, HPRT1, TMEM11, DDAH1, DHCR7, CXCL5, CKS2, RHOT1, FBXO5, NUS1, PAICS, ACSL3, NOAZFP, AARS1, ARHGAP12, MAP2K4, ASGR1, TSC22D4, NUDC,
NISCH, RDH11, CD164, DIABLO, SLC27A5, SERBP1, ATP6V0E2, STX18, DDX54, UBE2E3, CRY1, TTC38, LANCL1, OSMR, B3GNT2, PRKAA1, NDC1, BRIX1, ARPC5L, BAG4, PRR7, TTC28, RSU1, SSR1, SNRNP25,
HSPB1, TFPI, ADNP2, NSD2, IP6K2, BAZ1A, NFS1, HMGN3, STXBP2, UBL5, SECISBP2, F5, PSMC4, YARS1, GET1, PCDH9, UFL1, AKAP10, MRPS31, ACSS3, ARID4A, AEN, NCBP3, FGA, PDCD6IP,
PARP4, PTCD3, RASSF1, PTBP1, SLC25A36, PPARG, DUSP13A, ALDH9A1, SORD, CEP85, LSM7, MYCBP, SLC35A5, DZIP1, ASGR2
